CPC013 VCAP 6H-BRD-K22096725-10.0
Homo sapiens, Enrichr library LINCS L1000 Chem Pert

Set type: genes differentially expressed after treatment with a drug or compound
Resource: https://clue.io/

Up-regulated or higher (16):
ADGRE5, ADM, ARTN, ATP2A3, BABAM2, BBX, COPE, CPSF7, ELK4, ETHE1, GATA3, GCAT, HLA-DRA, TCEA2, TMCO1, ZNF862

Down-regulated or lower (23):
- ABL1 (ABL proto-oncogene 1, non-receptor tyrosine kinase)
- BATF (basic leucine zipper ATF-like transcription factor)
- CBFA2T2 (CBFA2/RUNX1 partner transcriptional co-repressor 2)
- CDK10 (cyclin dependent kinase 10)
- DLGAP1 (DLG associated protein 1)
- DSG2 (desmoglein 2)
- ECEL1 (endothelin converting enzyme like 1)
- FASTKD5 (FASTK mitochondrial RNA regulator 5)
- GNAT1 (G protein subunit alpha transducin 1)
- IL1R1 (interleukin 1 receptor type 1)
- IL6ST (interleukin 6 cytokine family signal transducer)
- ITGA2 (integrin subunit alpha 2)
- KCNQ2 (potassium voltage-gated channel subfamily Q member 2)
- KLHL35 (kelch like family member 35)
- NAXD (NAD(P)HX dehydratase)
- NOTCH1 (notch receptor 1)
- NPAS2 (neuronal PAS domain protein 2)
- OR10J1 (olfactory receptor family 10 subfamily J member 1)
- PPP1CA (protein phosphatase 1 catalytic subunit alpha)
- PRAF2 (PRA1 domain family member 2)
- PRR16 (proline rich 16)
- PSG3 (pregnancy specific beta-1-glycoprotein 3)
- TBC1D1 (TBC1 domain family member 1)
